# acetylsalicylic acid-6924

Organism: Homo sapiens
Source: Harmonizome dataset CMAP Signatures of Differentially Expressed Genes for Small Molecules
Set type: small molecule perturbation
Association: gene-small molecule associations by differential expression of gene following small molecule perturbation
Measurement: gene expression by microarray

Increased expression (97):
- AFAP1 (actin filament associated protein 1)
- ALB (albumin)
- ANKRD26 (ankyrin repeat domain 26)
- AP5Z1 (adaptor related protein complex 5 subunit zeta 1)
- APLP1 (amyloid beta precursor like protein 1)
- ARK2N (arkadia (RNF111) N-terminal like PKA signaling regulator 2N)
- BCAM (basal cell adhesion molecule (Lutheran blood group))
- BCL9 (BCL9 transcription coactivator)
- BGN (biglycan)
- C1QTNF3 (C1q and TNF related 3)
- C21orf91 (chromosome 21 open reading frame 91)
- CADM4 (cell adhesion molecule 4)
- CAMK2G (calcium/calmodulin dependent protein kinase II gamma)
- CASP5 (caspase 5)
- CCNO (cyclin O)
- CCPG1 (cell cycle progression 1)
- CHST4 (carbohydrate sulfotransferase 4)
- CLEC4A (C-type lectin domain family 4 member A)
- CMKLR1 (chemerin chemokine-like receptor 1)
- COL9A3 (collagen type IX alpha 3 chain)
- CROCC (ciliary rootlet coiled-coil, rootletin)
- CTBS (chitobiase)
- CYP4F8 (cytochrome P450 family 4 subfamily F member 8)
- DCTN1 (dynactin subunit 1)
- DCX (doublecortin)
- DMTN (dematin actin binding protein)
- DOHH (deoxyhypusine hydroxylase)
- DRP2 (dystrophin related protein 2)
- DTX2P1-UPK3BP1-PMS2P11 (DTX2P1-UPK3BP1-PMS2P11 readthrough, transcribed pseudogene)
- DYRK3 (dual specificity tyrosine phosphorylation regulated kinase 3)
- EDDM3B (epididymal protein 3B)
- ETS2 (ETS proto-oncogene 2, transcription factor)
- F5 (coagulation factor V)
- FAM114A2 (family with sequence similarity 114 member A2)
- FZR1 (fizzy and cell division cycle 20 related 1)
- G3BP1 (G3BP stress granule assembly factor 1)
- GAB2 (GRB2 associated binding protein 2)
- GFER (growth factor, augmenter of liver regeneration)
- GPC3 (glypican 3)
- H2AC13 (H2A clustered histone 13)
- HTR2A (5-hydroxytryptamine receptor 2A)
- IDI2-AS1 (IDI2 antisense RNA 1)
- IL22 (interleukin 22)
- INHBA (inhibin subunit beta A)
- KCNAB1 (potassium voltage-gated channel subfamily A regulatory beta subunit 1)
- KDM7A (lysine demethylase 7A)
- KLK3 (kallikrein related peptidase 3)
- L3MBTL1 (L3MBTL histone methyl-lysine binding protein 1)
- LLGL1 (LLGL scribble cell polarity complex component 1)
- LMAN1 (lectin, mannose binding 1)
- LOX (lysyl oxidase)
- LRP5L (LDL receptor related protein 5 like (pseudogene))
- MAPK8IP2 (mitogen-activated protein kinase 8 interacting protein 2)
- MAPK8IP3 (mitogen-activated protein kinase 8 interacting protein 3)
- MEP1B (meprin A subunit beta)
- MINDY1 (MINDY lysine 48 deubiquitinase 1)
- MRPL41 (mitochondrial ribosomal protein L41)
- MUC3A (mucin 3A, cell surface associated)
- MYCN (MYCN proto-oncogene, bHLH transcription factor)
- MYL6 (myosin light chain 6)
- MYO15B (myosin XVB)
- NCAPH2 (non-SMC condensin II complex subunit H2)
- NOP16 (NOP16 nucleolar protein)
- NR3C1 (nuclear receptor subfamily 3 group C member 1)
- PAOX (polyamine oxidase)
- PLAT (plasminogen activator, tissue type)
- PON1 (paraoxonase 1)
- PPP2R3A (protein phosphatase 2 regulatory subunit B''alpha)
- PRMT2 (protein arginine methyltransferase 2)
- PSG9 (pregnancy specific beta-1-glycoprotein 9)
- PVR (PVR cell adhesion molecule)
- RBM12B-AS1 (RBM12B antisense RNA 1)
- RGS10 (regulator of G protein signaling 10)
- RHBG (Rh family B glycoprotein)
- RLN1 (relaxin 1)
- RPS4Y1 (ribosomal protein S4 Y-linked 1)
- RYR1 (ryanodine receptor 1)
- SCUBE3 (signal peptide, CUB domain and EGF like domain containing 3)
- SECTM1 (secreted and transmembrane 1)
- SEMA4D (semaphorin 4D)
- SLC16A4 (solute carrier family 16 member 4)
- SLC6A9 (solute carrier family 6 member 9)
- SORBS2 (sorbin and SH3 domain containing 2)
- ST8SIA5 (ST8 alpha-N-acetyl-neuraminide alpha-2,8-sialyltransferase 5)
- THBS1 (thrombospondin 1)
- TRA (T cell receptor alpha locus)
- TRIM25 (tripartite motif containing 25)
- TRIM66 (tripartite motif containing 66)
- TRIO (trio Rho guanine nucleotide exchange factor)
- TSC22D4 (TSC22 domain family member 4)
- TWF1 (twinfilin actin binding protein 1)
- USP7 (ubiquitin specific peptidase 7)
- VCPIP1 (valosin containing protein interacting protein 1)
- VIM (vimentin)
- WIZ (WIZ zinc finger)
- ZNF571 (zinc finger protein 571)
- ZSWIM8 (zinc finger SWIM-type containing 8)

Decreased expression (99):
IL10RB, CEBPZ, XKR8, SMU1, STX5, TAF13, RECQL4, H2AC14, RAB17, HCFC2, DNA2, MIS18BP1, XRCC2, FICD, KIF3A, CCNL2, SIGIRR, SLC4A1AP, TOPORS, RIBC2, ABLIM3, ZNF665, IFT88, SMAD7, AP1AR,
AHDC1, LYRM9, MT1H, GFOD1, ZBTB3, SLC35F6, PAFAH1B2, MOCS3, GTPBP2, MANBA, CDKL3, ALPK1, H3C2, HIRA, METTL25B, SLC50A1, NDUFAF7, MPI, SCYL2, EXOC3, SLC25A23, DSCAM, MUL1, PAQR3, PIN1,
FANCC, BAP1, MYLIP, SYTL2, PARPBP, CEBPA, KLHL12, CASP3, ARRB2, IER3IP1, NTHL1, VASH2, C2CD2, TMEM254, RAPGEFL1, ZNF394, MTRF1, TGDS, RNF31, CFD, H2AC17, POMZP3, RBL1, EDEM2, KAT2A,
MORC3, SARS2, KIAA0894, NHEJ1, FLVCR2, CALCOCO1, STEEP1, LRRC42, MATCAP2, THOP1, TRAPPC2, NDRG1, PLPP2, TIMM50, H1-3, CDK5RAP2, FIP1L1, FUT1, CCDC25, KCNMB4, HEATR3, SLC25A20, ZNF675, SMPD2
